# ENTPD1

Organism: Homo sapiens
Source: Harmonizome dataset LINCS L1000 CMAP CRISPR Knockout Consensus Signatures
Set type: gene perturbation
Association: gene-gene associations by differential expression of gene A following perturbation of gene B
Measurement: gene expression by L1000 assay

ectonucleoside triphosphate diphosphohydrolase 1.  (NCBI Entrez Gene Database, 953)

Increased expression (249):
DNAJA3, ZNF395, ADIRF, SST, CLU, COL15A1, CD40, HMGCS1, TPSAB1, ARHGAP29, NXN, SLC38A1, ASNS, ASPN, FABP4, PPP1R3C, HSPB8, CFD, CFH, CHAC1, SPINK1, FBLN1, GNA11, ARNT2, CPE,
DCN, LYZ, NUPR1, CLGN, CSRP3, CFB, RPS4Y1, PPP3CA, SLC39A14, PDGFRL, RAMP1, CLEC3B, CXCL9, ZEB1, MMP1, ADO, CST6, SLC6A8, DPT, ZBTB18, DEPP1, ANXA4, FGFR2, ODC1, PLA2G2A,
GREM1, TM4SF4, IL1R1, SPON2, H2AZ2, F13A1, ACKR1, SLC7A8, CHIC2, SPARCL1, S100A4, GPX3, SKIC2, INPP5A, ASPH, CCNG2, MOSPD1, SLC30A1, TOB1, ARHGAP12, MFAP4, CILP, METRN, FKBP4, APOB,
WTAP, OSR2, BAG2, SOX9, MT1M, SERPINF1, RARRES2, GSTM3, ST18, TSPAN8, EEF1A2, MAPK6, TFRC, G0S2, DEFB1, DEGS1, SULT1C2, LOXL1, CNN3, SOD2, SGMS1, TMEM14B, BAD, CHN1, NIT1,
EMP3, UAP1, CRISP3, GCNT3, REG1A, MYRF, STK39, GJA1, TUFT1, SDC4, MOCOS, CRTAC1, TBC1D9, LEPROTL1, MMP3, PSCA, AMIGO2, GPNMB, ATP2B1, DPP4, GULP1, SLC38A2, NVL, MFAP5, TMPRSS4,
PLAAT3, DES, EDRF1, RAD51AP1, SOWAHC, PMP22, GNG12, CD209, VCAM1, MIR22HG, LIMA1, SOCS1, INSIG2, APOD, CXCL11, PNOC, FST, DSE, ITIH5, BTG2, SQLE, STC1, ADAMTS1, PLXNB2, RAI2,
PRR4, TMED5, L1CAM, KCTD5, TPPP3, CXCL10, PFKM, IPO13, AKAP8L, SHC1, GRB7, ACSL4, MRPS12, SERPINI1, CLDN1, CD46, BASP1, BIK, NIBAN1, TMSB15A, CCL8, RAB38, CITED2, TM7SF2, TOX3,
ADI1, EXOSC4, ATP2B2, PDE10A, CRIP2, PDCD4, CCL2, LUM, FOXF2, TCF4, SNAP23, CLEC2B, PLA2G4A, EVI2A, PPL, ARG2, PRKCI, BICC1, MN1, SFI1, COL6A2, RABGGTB, CCL13, PPP1R1A, SC5D,
FABP6, EFNA1, PDE1A, HHEX, PLEKHF2, CYB5A, PTGER3, SERPINB8, AKR7A2, TARS1, COLEC12, HIC2, TNXB, RGCC, LTBP2, PBK, MORC4, CADM1, H1-2, FBLN2, DAAM2, RCHY1, AADAC, JAG1, EEF1E1,
ACKR3, RGS13, HSPA4, ALDOB, CCL19, GPC3, MTX2, BLNK, S100A14, MEOX1, PAPOLA, VAMP8, CHRDL1, SHROOM2, ANGPTL2, TSPAN9, CDC34, NINJ2, C1S, ALDH2, SAR1B, SEPTIN10, PDLIM4, KIAA0040

Decreased expression (248):
GABRP, PADI2, PITX3, NEBL, AUTS2, SERPINA1, SLC5A6, GNAS, CRABP1, TPBG, TCTA, FXYD5, TCF7, PRKCQ, IL2RG, SCD5, RCAN1, IKBKE, TARBP1, MAGEA3, CDH2, XIC, TADA2A, CEACAM5, SLC39A8,
ANXA6, EPCAM, RAB15, OXTR, PHLDA1, AOC1, FABP7, BBOX1, SIRT3, ZBTB38, OPHN1, DLK1, HDAC6, DLST, ALCAM, NES, RGS4, PRKCA, BAMBI, COG7, PCDH9, PTPRN2, FMO2, SMAGP, PCSK1,
CAPN3, DDR2, RGS1, CLDN3, CXCL3, JMJD6, KRT15, CTSB, SATB2, MAGEA12, TMEM176A, SPRY2, PDIA3, SELL, TOX, CDH1, ZNF721, PGAP2, LIPG, MARCKS, LRP4, GPM6B, SLC2A3, NPIPB3, ATP8B1,
MAP2K6, EIF3F, PRAME, ELF5, IGLL1, ADGRE1, S100B, FCN1, NMRK1, MMP12, MME, AREG, TP53I3, GOT2, LGALS3BP, POSTN, ABHD2, CXCL8, FAR2, TRIM44, CYP1A2, TYMS, ASCL1, TRMT2B, PLCG1,
NEDD9, MARCKSL1, EPRS1, PXDN, ZMAT3, HCLS1, PDE8B, LEFTY1, LCP2, ID4, CX3CR1, RNF125, TACSTD2, CHP1, IFITM1, LAPTM5, TNFAIP3, GLDC, NRIP3, RRAGA, IFITM2, DHFR, CTSD, GSTK1, PNMA2,
OSTF1, CXCL12, ACP6, LTA4H, SLCO1B3, CYP4A11, C11orf71, DNTT, YWHAZ, COX4I1, PLEKHJ1, PELI2, PLAUR, MUC16, CASP2, CD81, STK10, LMNB1, HTRA1, SORBS2, NRN1, ELF3, CD96, EFNB2, DOCK10,
SORL1, RFC2, SHFL, PDIA6, MMP7, NOX1, DUSP8, PPBP, SRPX2, KDM3A, SIRPG, SLC27A2, MSN, CHD7, XYLT1, WEE1, RNF167, ADD3, GNA14, ERAP2, ENG, GINS2, ARPC1B, ADAM12, ARHGDIB,
NFAT5, WIF1, EIF5A, GALNT12, CTR9, U2AF1, ATP8A1, GALNT6, POU4F1, CLDN8, PRKCH, LGALS9, NAV2, HMG20B, MSX1, GPSM3, CHST11, IRX5, CDC42SE1, GATD3, ADAT1, GNA13, BSPRY, MKNK2, AQP3,
ZNF160, DNAJC7, SUPT3H, MPPED2, CEMIP, IL27RA, TRAT1, DPYD, CAPRIN1, NONO, FBP1, CEACAM1, NR1D2, ITK, ARHGAP26, EDNRB, PRR5L, CDC20, GDPD5, FGF1, TPX2, FAM222B, STAC, ZC3H4, TLE4,
CYB561, CAST, F12, PARM1, FBXO11, CXCR4, CDH3, ZBTB10, CXCL1, RHOC, FAM171A1, EDN1, ACAA2, ANK3, TMEM176B, GATAD2A, DNAJC10, SEPTIN9, PER2, CCN2, AHCY, ADORA2B, ZYX

Link: https://ncbi.nlm.nih.gov/gene/953
